# BRD-A48237631_MITOMYCIN C_MCF7_6.0_h_10.0_um

Organism: Homo sapiens
Source: Harmonizome dataset LINCS L1000 CMAP Signatures of Differentially Expressed Genes for Small Molecules
Set type: small molecule perturbation
Association: gene-small molecule associations by differential expression of gene following small molecule perturbation
Measurement: gene expression by L1000 assay

Increased expression (69):
- ABCB6 (ATP binding cassette subfamily B member 6 (LAN blood group))
- ADO (2-aminoethanethiol dioxygenase)
- ANKRD10 (ankyrin repeat domain 10)
- ANXA4 (annexin A4)
- AREG (amphiregulin)
- ATF3 (activating transcription factor 3)
- BTG2 (BTG anti-proliferation factor 2)
- BTG3 (BTG anti-proliferation factor 3)
- C3 (complement C3)
- CAMK2N1 (calcium/calmodulin dependent protein kinase II inhibitor 1)
- CASP8 (caspase 8)
- CD74 (CD74 molecule)
- CKB (creatine kinase B)
- CXADR (CXADR cell adhesion molecule)
- CXCL13 (C-X-C motif chemokine ligand 13)
- CXCL8 (C-X-C motif chemokine ligand 8)
- DDB2 (damage specific DNA binding protein 2)
- DDIT4 (DNA damage inducible transcript 4)
- DNTTIP2 (deoxynucleotidyltransferase terminal interacting protein 2)
- DUSP3 (dual specificity phosphatase 3)
- EGR2 (early growth response 2)
- EMP1 (epithelial membrane protein 1)
- FAS (Fas cell surface death receptor)
- FDXR (ferredoxin reductase)
- FHL1 (four and a half LIM domains 1)
- FOSL1 (FOS like 1, AP-1 transcription factor subunit)
- FUCA1 (alpha-L-fucosidase 1)
- GADD45A (growth arrest and DNA damage inducible alpha)
- GPX1 (glutathione peroxidase 1)
- HLA-A (major histocompatibility complex, class I, A)
- HLA-B (major histocompatibility complex, class I, B)
- HLA-C (major histocompatibility complex, class I, C)
- HLA-F (major histocompatibility complex, class I, F)
- HLA-G (major histocompatibility complex, class I, G)
- IER5 (immediate early response 5)
- IL1R2 (interleukin 1 receptor type 2)
- ITGA3 (integrin subunit alpha 3)
- JAG1 (jagged canonical Notch ligand 1)
- KLF4 (KLF transcription factor 4)
- LGALS3BP (galectin 3 binding protein)
- LMNA (lamin A/C)
- LY86 (lymphocyte antigen 86)
- MAOA (monoamine oxidase A)
- MIR22HG (MIR22 host gene)
- MMP12 (matrix metallopeptidase 12)
- NT5E (5'-nucleotidase ecto)
- PHLDA2 (pleckstrin homology like domain family A member 2)
- PMAIP1 (phorbol-12-myristate-13-acetate-induced protein 1)
- PPIF (peptidylprolyl isomerase F)
- PRNP (prion protein (Kanno blood group))
- PTGER4 (prostaglandin E receptor 4)
- RAC2 (Rac family small GTPase 2)
- RGCC (regulator of cell cycle)
- RXYLT1 (ribitol xylosyltransferase 1)
- SERPINB5 (serpin family B member 5)
- SERPINE2 (serpin family E member 2)
- SESN1 (sestrin 1)
- SFN (stratifin)
- SPARC (secreted protein acidic and cysteine rich)
- SRGN (serglycin)
- TIMP1 (TIMP metallopeptidase inhibitor 1)
- TMEM158 (transmembrane protein 158)
- TNFRSF10B (TNF receptor superfamily member 10b)
- TRIM22 (tripartite motif containing 22)
- TXNL4B (thioredoxin like 4B)
- VAMP1 (vesicle associated membrane protein 1)
- VIM (vimentin)
- ZDHHC4 (zDHHC palmitoyltransferase 4)
- ZMAT3 (zinc finger matrin-type 3)

Decreased expression (96):
CENPF, CHD9, PLK1, AURKA, PTPRZ1, 1060P11.3, MAST4, ATP9A, CCNF, MBNL2, SLC11A2, AQP3, DLC1, RYBP, MAP2K5, MNAT1, CUX1, MELK, DOCK4, HSPA1A, TRIM24, AUTS2, MAP7, CDK17, CIT,
SOX4, DLGAP5, FGF13, JADE2, PSRC1, SMAD3, NAV2, AGAP1, IRX5, NCOA1, RAPGEF2, HOXC10, CYB5A, SLC4A4, ASPM, MTSS1, NDE1, NRIP1, KANK1, TTC28, TLE1, ADGRG6, NCOA3, NFIB, SIX1,
XYLT1, PXDN, GABPB1, CEP350, H2BC8, MEGF9, MGLL, MYO6, INPP4B, SPDEF, H4C3, IGF1R, DENND1B, LOC100272216, ARID4B, ACSL3, NCOA2, PDZRN3, ALPL, HPGD, CA12, TOP2A, DACH1, BAMBI, VGLL4,
GATA3, KIF14, APBB2, XIST, CDKN1B, COL9A3, RHOBTB3, CDK19, TRPS1, HAS2, SH3BP5, ABL1, CXCL12, JARID2, TCF4, TIAM1, ZIC1, ABCG1, HSP90AA1, CHD7, CENPA
